Organism: Homo sapiens
Source: Enrichr library LINCS L1000 Chem Pert
Set type: genes differentially expressed after treatment with a drug or compound
Resource: https://clue.io/

Up-regulated or higher (44):
- ABCA2 (ATP binding cassette subfamily A member 2)
- ADCK2 (aarF domain containing kinase 2)
- ARHGAP25 (Rho GTPase activating protein 25)
- ARHGEF6 (Rac/Cdc42 guanine nucleotide exchange factor 6)
- ATG4B (autophagy related 4B cysteine peptidase)
- AURKA (aurora kinase A)
- BLK (BLK proto-oncogene, Src family tyrosine kinase)
- BSPRY (B-box and SPRY domain containing)
- CAPRIN2 (caprin family member 2)
- CAT (catalase)
- CCPG1 (cell cycle progression 1)
- CD164 (CD164 molecule)
- CEACAM5 (CEA cell adhesion molecule 5)
- CENPM (centromere protein M)
- CHD7 (chromodomain helicase DNA binding protein 7)
- CNGB3 (cyclic nucleotide gated channel subunit beta 3)
- CPSF7 (cleavage and polyadenylation specific factor 7)
- CRK (CRK proto-oncogene, adaptor protein)
- DNAJC9 (DnaJ heat shock protein family (Hsp40) member C9)
- DYNC2LI1 (dynein cytoplasmic 2 light intermediate chain 1)
- EIF1AX (eukaryotic translation initiation factor 1A X-linked)
- FEV (FEV transcription factor, ETS family member)
- FEZ2 (fasciculation and elongation protein zeta 2)
- GM2A (ganglioside GM2 activator)
- H3C11 (H3 clustered histone 11)
- HCG4B (HLA complex group 4B)
- HSP90B1 (heat shock protein 90 beta family member 1)
- HSPH1 (heat shock protein family H (Hsp110) member 1)
- IGHM (immunoglobulin heavy constant mu)
- MAP3K4 (mitogen-activated protein kinase kinase kinase 4)
- MELK (maternal embryonic leucine zipper kinase)
- NR0B1 (nuclear receptor subfamily 0 group B member 1)
- NR0B2 (nuclear receptor subfamily 0 group B member 2)
- NREP (neuronal regeneration related protein)
- PHGDH (phosphoglycerate dehydrogenase)
- POLG2 (DNA polymerase gamma 2, accessory subunit)
- RITA1 (RBPJ interacting and tubulin associated 1)
- RPL39L (ribosomal protein L39 like)
- SLC25A16 (solute carrier family 25 member 16)
- STIMATE (STIM activating enhancer)
- TOR1A (torsin family 1 member A)
- UBE3B (ubiquitin protein ligase E3B)
- VGLL4 (vestigial like family member 4)
- ZNF586 (zinc finger protein 586)

Down-regulated or lower (76):
AGER, ALDH9A1, ALDOA, APC2, APMAP, ATP2B2, BET1, BNC2, BNIP3, C1QA, C1QB, CA5BP1, CCKAR, CDKN2A, CEP76, CLEC1B, CLEC7A, CSGALNACT2, DTNA, DUSP6, EIF5A, ENDOU, GNAS, GNG5, GNL3L,
GUCY1B2, HAVCR1, HBS1L, HLA-DRA, HTR5A, HUNK, HUS1, IBTK, ID4, IDH3A, IGHMBP2, ITGA4, KCNA3, KCNMA1, KCNS3, LHCGR, MOG, MSX1, MTHFR, NFIB, NPHS1, NPR2, NRIP3, NRXN2, NUDT21,
OGT, PGAM1, PKLR, PLP1, PLS3, PLSCR2, PLXDC1, PPFIBP1, PPID, PREPL, PTPN13, PTPN21, RABEPK, RBCK1, RELB, RGS10, RPAIN, SERPINA6, SLC29A1, SPIDR, SULT1E1, TBC1D1, TGM1, TMEM230, ZNF329,
ZNF821

Gene list: CPC006 RMUGS 6H-BRD-K81473043-0.35
